Organism: Rattus norvegicus
Source: Enrichr library DrugMatrix
Set type: genes differentially expressed in rat or human cells and tissues after a compound
Resource: https://ntp.niehs.nih.gov/drugmatrix/

Up-regulated or higher (322):
Cdc25b Ctsd Aph1a Fbxo9 Gda Hnrnpf Tmem41a Rps20 Dctpp1 Cisd1 Tstd2 Prdx1 Alox15 Pfdn5 Rab4b Eif2s1 Srp72 Rbis Cdc42ep3 Sdhb Cd74 Hnrnpa1 C1qc Hp Isca1
Bsg Mrto4 Timcc Acta2 Hspa8 Hspa5 Slc48a1 Slc4a1 Rec114 Hmox1 Dmac1 Atad3a Bpgm Fth1 Ppan Ndufa5 Micos10 Marcksl1 Cdc42 Mkrn1 RGD1563521 Gadd45gip1 Atp1a3 Akr1b1 Bola3
Lmo4 ARD1 Pdia4 Ppp1cc Dynll1 Clpp Raly Swi5 Calm3 Trir Or1e35b Khk Fam98a Ccnd2 Psma6 Cd63 Anapc15 Eif3g Exoc3l4 Hmgb1 Hcfc1r1 Vps29 Ncln Id1 Eif4a1
Ibsp Hprt1 Rab43 Gsr Etf1 Stmp1 Gar1 Alas2 Echdc2 Nme2 Thop1 Ldhal1 Cand1 Ppa1 Gbe1 Clybl Nptxr Smco4 Msrb1 Septin9 Psma2 Coq7 Vcam1 Trim28 Iqgap3
LOC100910973 Lsp1 Atp5mc3 Eif4e2 Rpl10a Mrpl17 Rai14 Pglyrp1 Ciapin1 Tagln2 Cops9 Map2k5 Ybx3 Atp5po Gpcpd1 Rad23b Dnaja2 Sumo3 Fkbp11 Cox7b Polr1h Slc6a18 Cycs Zfhx4 Shmt2
Id3 Cbx5 Lgals3bp Ckap5 Stap1 Fcgrt Fcna Rpl12 Mif Gss Rapsn Odc1 Mmp2 Rnf10 Btf3 Rrp1 Cmss1 Nudc Snrpb Pycard Srm Tpt1 Nprl3 Cd320 Rpsa
RT1-DMb Mmp9 Padi3 Lyz2 Med25 Lrba Eif2s2 Hemgn Cish Rps19 Nkg7 Dohh Tyrobp Hrg Spcs3 Lcp1 Hspe1 Fxyd2 Psmg1 Ran Ints14 Nxt1 Eef1b2 Apoa1 Tuba1b
Rb1 Cd53 Penk Top1 Cdv3l1 Prelid1 Mta2 C1qb H2ax Bcas2 Spc24 Selenop Rgr Mrps16 Npm1 Col4a1 Akr1a1 Ctsh Uimc1 Fcf1 Alox5ap Nop58 Oas1k Banf1 Cxhxorf38
Snx3 Ca3 Thpol1 Slpi Akt2 Abhd8 Rhoc Mat2b Eef1e1 Pgam1 Gtf3c1 Psmb3 Fen1 Tceal9 Srrm1 Prf1 Puf60 Irf9 P4hb C1h11orf98 RT1-Da Kmt5a Ubl4a Pdia3 C1h11orf58
Mrpl18 Psma1 Ezr Snw1 Nsun2 Psmd6 Zmat2 Mrpl45 Phospho1 Snrpa Atp2b4 Usp5 Macroh2a1 Ddx21 Larp7 Fbn1 Pgk1 Sdf2l1 Cox14 Lyar Bud23 Psmd3 Atp5f1d Apoe Gars1
Psma4 Pkib Acaa2 Ovca2 Arid2 Rps10 Dennd4b Mknk1 Lrg1 Lsm5 Cxcl12 Fbl Pdcd6ip Arl4a Ybx1 Nubp1 Irf1 Tcp11l2 Mbd3 Ddx1 Serbp1 Exosc2 Tgfbr1 Papss1 Samm50
Furin Ucp2 Rpl10 Nedd8 Ccdc12 Gsta2 Deaf1 Gadd45a Bsdc1 Scn4a Gusb Fech Selenbp1 Utp3 C1qbp Creld2 Wnk1 Ndufb8 Pitpnb Creg1 LOC100912041 Wdr12 Rbm3 Ier2 Cndp1
Ly86 Ipo7 Tmcc2 Slc7a7 Copb2 Atp5pb Srrm2 Psmb10 Bzw1 Ypel3 Gdi2 Ndufb10 Dars1 Nap1l1 Smad5 Slc6a8 Farsb Dkc1 Gpnmb Ca2 Creb1 Psmd4

Down-regulated or lower (278):
Abcb10, Abcb6, Abhd14b, Acyp1, Adra1b, Akap17a, Alad, Ankrd10, Anp32e, Anxa1, Ap2m1, Araf, Arhgap21, Arhgap8, Arhgdib, Arhgef3, Arl5c, Arl6ip5, Atg101, Atg4b, Atp5mf, Atp6ap2, Atp6v1a, Babam2, Bckdk,
Bnip3l, Brd7, C17h6orf62-ps1, Calm2, Canx, Carhsp1, Cavin2, Cbln2, Cdc50a, Cdh1, Cdkn2c, Cenpt, Cfl1, Cggbp1, Chmp5, Chst10, Cib1, Cic, Cited4, Clk3, Clk4, Clu, Cnot8, Cnp, Cnppd1,
Coa5, Col1a1, Cops4, Cops6, Cr1l, Cstb, Ctbp1, Ctla2a, Cxxc5, Cyb561a3, Daam1, Dapk1, Dek, Derl1, Diaph1, Dlgap5, Dnajc9, Dnmt1, Dot1l, Dstn, Dusp14, Dusp2, Dut, Ebf1, Eif3h,
Eif5, Emc10, Endod1, F5, Fam111a, Fam117a, Fam89b, Fancd2, Fbxw5, Fcnb, Fermt3, Fgl2, Fhl1, Flna, Fmnl3, Folr1, Foxa3, Galnt2, Gata1, Gclc, Ghdc, Glcci1, Gldc, Glod5, Gmfg,
Gp5, Gpha2, Gripap1, Gstp1, Gtpbp2, Gypc, H2az2, Haus4, Hck, HIAT1, Hk1, Hmga2, Hmgn1, Hnrnpm, Igfbp5, Ilk, Imp4, Ip6k1, Itm2c, Jtb, Kcna2, Kcnn4, Kel, Kifc1, Pnp,
Kmt2b, Lage3, Laptm5, Lcn2, Ldha, Lig1, Lig4, LOC366772, Lsm14a, Lyl1, Mag, Marchf6, Mdc1, Med24, Memo1, Mgst1, Minpp1, Mki67, Mmp14, Morc3, Mpst, Mrfap1, Mrps5, Msl2, Msl3,
Mtarc2, Mthfd2, Mxd4, Mybl2, Myh9, Myo9b, Ncapd2, Nfe2, Nlgn2, Nop53, Npy, Nup210, Orm1, Os9, Pabir1, Pan3, Pcbp1, Pcmtd2, Pcyt1a, Pdlim1, Pecr, Per1, Pip5k1c, Pla1a, Plac8,
Pnrc1, Pon2, Popdc2, Ppp1cb, Ppp1r9b, Prdx2, Prg2, Prph, Prr13, Psmd9, Psme2, Psme4, Ptpa, Ptpn11, Ptprj, Pts, Pttg1ip, Rab8b, Rac1, Rack1, Rasa3, Rbm39, Rbm8a, Rbpms2, RGD1561181,
RGD1564906, Rgs12, Rmnd5a, Rnaset2, Rnf139, Rnf19a, Rnpep, Rpl32, Rpl39, Rps11, Rps15, Rps6, Rrm1, Rrp7a, S100a4, Sart3, Sdcbp, Selenof, Selp, Septin5, Sert1, Skap2, Slc30a9, Smim14, Smox,
Smpd1, Sparc, Sptbn1, Src, Srgn, Srsf11, St3gal5, Stk10, Stmn1, Strip1, Syvn1, Tacr1, Tardbp, Tbce, Tcf19, Tes, Tfrc, Tjap1, Tk1, Tln1, Tmed2, Tmem14c, Tmem50a, Tmem86a, Tollip,
Tor1aip1, Tpm4, Tpsb2, Trak2, Ttyh3, Tubb4b, Tubb5, Ube2b, Ubqln4, Uhrf2, Unc93b1, Urod, Use1, Vdac2, Vdac3, Vim, Vipr1, Vom2r40, Vps51, Vwf, Wdr1, Wdr20, Xpo1, Xpo7, Ywhah,
Zfp36l1, Zfp36l2, Zfp469

Set: Valproic Acid-235 mg/kg in Water-Rat-Bone marrow-1d
